# FFAR3 Pancreatic islets knockout GSE67991

Organism: Mus musculus
Source: Enrichr library RNA-Seq Disease Gene and Drug Signatures from GEO
Set type: genes differentially expressed between conditions of a GEO RNA-seq study
Resource: http://www.ncbi.nlm.nih.gov/geo/

Up-regulated or higher (497):
6430548M08Rik, Elapor2, Aars1, Abhd2, Abr, Acbd3, Actg1, Actn4, Aff1, Aff4, Ago2, Ahnak, Akap11, Akap13, Akirin1, Aldh18a1, Aldoa, Alkbh5, Amfr, Amy2a1, Amy2a2, Amy2a3, Amy2a4, Amy2a5, Amy2b,
Ankrd11, Ankrd17, Anxa5, Ap1s2, Ap2b1, Arf6, Arfgef3, Arhgap21, Arid4b, Arih1, Asns, Ate1, Atf6, Atosa, Atp13a3, Atp1b1, Atp2a2, Atp2b1, Atp2b4, Atp6ap2, Atp6v1a, Atp6v1b2, Atp8b2, Avl9, B2m,
Baiap2, BC005537, Bcor, Bltp3b, Braf, Bsdc1, Bzw1, Nhsl3, Canx, Cap1, Capzb, Cars1, Cbarp, Cd164, Cd2ap, Cd74, Cd82, Cdc42, Cdc42se2, Cdcp1, Cdh1, Cdk8, Cdkn1a, Cebpg, Cel,
Cela1, Cela2a, Cela3b, Cep120, Cfap20, Chd6, Chic1, Chka, Clasp2, Clcn3, Cldn4, Clic1, Clic4, Clip1, Clps, Cltc, Clu, Cnbp, Cnn3, Cobll1, Coro1c, Cpa1, Cpa2, Cpb1, Cpd,
Cpt1a, Creld2, Csrp1, Ctbp2, Ctnnb1, Ctnnd1, Ctrb1, Ctrl, Ctsb, Cuzd1, D5Ertd579e, Tmem131l, Daam1, Ddi2, Defb1, Dennd2b, Dennd4a, Dennd4c, Dennd5a, Deptor, Derl3, Dgkd, Dgke, Dhx32, Diaph1,
Dip2b, Dmbt1, Dnaja4, Dnajb11, Dot1l, Dsg2, Dsp, Dst, Dstn, Dusp11, Dusp4, Dzip1l, Dennd11, Eaf1, Edem1, Edem3, Eef1a1, Eif2ak3, Eif2s2, Eif3c, Eif4ebp1, Eif4h, Eif5, Elf1, Eno1,
Entpd3, Epb41l5, Epcam, Eprs1, Erbin, Ern1, Esyt1, Etl4, Ets2, Etv5, Ezr, F11r, Fam234a, Fbxw11, Fdft1, Fem1b, Fermt2, Fgd6, Flnb, Fndc3a, Foxo1, Foxp1, G6pc2, Gabarapl1, Gars1,
Gcnt2, Ghitm, Ghr, Gjd2, Glb1l2, Glce, Glud1, Mtrnr2l7, Gm28438, Gnai3, Gnaz, Gp2, Gpr161, Gprasp1, Gprasp2, Gprc5c, Gspt1, H2-Aa, H2-Ab1, H2-D1, H2-Eb1, H2-K1, H2-Q4, Hacd3, Hdac5,
Hdlbp, Hectd1, Herc4, Hipk1, Hipk3, Hivep1, Hivep2, Hmces, Hmga1, Hnf4a, Hnrnpu, Hsd17b12, Hsp90aa1, Hsp90ab1, Hsp90b1, Hspa4l, Hspa9, Hspb1, Iars1, Idh1, Ifrd1, Igf2r, Igha, Ighm, Ighv1-53,
Igkc, Igkv1-135, Igkv3-2, Igkv6-23, Insm1, Ip6k1, Ipmk, Iqgap1, Irf6, Itgav, Jak1, Jak2, Jchain, Jup, Kcnj11, Kdm5c, Kif1a, Kif1b, Kif21a, Klk1, Kmt2a, Kpna2, Krt8, Larp4b, Lmbrd1,
Lmna, Lmo7, Lmtk2, Lpgat1, Lpin2, Lrrc8d, Lrrfip2, Macf1, Madd, Man1a, Map1b, Map1s, Map4, Map4k5, Map7d1, Mapk14, Mapk6, Mapre2, Marveld2, Mast4, Mbnl1, Mbnl2, Mbp, Mcf2l, Med13,
Med22, Megf9, Met, Mon2, Msi2, Msmo1, mt-Atp8, Mt1, Mt2, Mthfd2, Mtmr1, Mtmr3, Mtss1, Myh9, Myo1c, Myo1e, N4bp1, Nab1, Nars1, Nbr1, Ncald, Ncoa4, Ndst1, Nfe2l1, Nfkb1,
Nfkb2, Nktr, Nmt2, Nr1d1, Nr1d2, Nt5dc3, Nudt4, Nup98, Nupr1, Ocln, Oga, Osbp, Osbpl8, Otud4, Otud7b, Pabpc1, Pank3, Pbxip1, Pck2, Pcsk9, Pde5a, Pdia2, Pdlim5, Pfkfb2, Phc2,
Phgdh, Pi4k2a, Pim2, Pkd1, Pla2g1b, Plec, Plekha6, Pnlip, Pnliprp1, Pnliprp2, Por, Ppargc1a, Ppp2ca, Ppp2r2d, Ppp2r5a, Ppp6r1, Prepl, Prkacb, Prpf6, Prss2, Prss3, Try5, Prss53, Psme4, Ptp4a2,
Ptpn1, Ptpn23, Pum2, R3hdm2, Rack1, Ralgds, Ranbp2, Rap1gap2, Rbm39, Rc3h2, Reps1, Retreg1, Retreg3, Rev3l, Rgs2, Rhpn2, Ric8b, Rigi, Rims3, Riok3, Rmnd5a, Rnase1, Rnase4, Rnf10, Rnh1,
Robo2, Rpl10, Rplp0, Rplp1, Rtn4, S100a10, Sack1g, Sars1, Scarb2, Sdc4, Sec24d, Sel1l, Sema4b, Serinc1, Serinc3, Serpini2, Sesn2, Setx, Sgk2, Sgms2, Sh3pxd2a, Shroom3, Sidt2, Sik3, Sipa1l2,
Slc16a10, Slc22a23, Slc23a2, Slc25a36, Slc30a1, Slc30a8, Slc35f5, Slc38a4, Slc3a2, Slc49a4, Slc7a1, Slc7a14, Slc7a5, Smap2, Smarca5, Spag9, Specc1l, Sphkap, Spink1, Spint1, Sqle, Sqstm1, Srebf2, Srxn1, St13,
Stat3, Stk40, Sun2, Sycn, Syp, Tacc2, Tagln2, Tars1, Tbc1d1, Tbc1d15, Tbc1d16, Tbc1d9, Tbl1x, Tes, Tff2, Tjp1, Tjp2, Tmcc3, Tmem41b, Tmem65, Tmtc3, Tnfrsf12a, Tnks2, Tnpo1, Tollip,
Tom1l2, Tor3a, Tpm1, Tpm3, Tpm4, Tpt1, Traf3, Tram1, Trip12, Trp53inp2, Try4, Tspan2, Ttbk2, Tuft1, Twsg1, Ubap2l, Ube2b, Ube2h, Ube2z, Ube4b, Ubn1, Ubr2, Unc119b, Upf1, Usp19,
Usp22, Usp35, Vcl, Vgf, Vil1, Vldlr, Wdr1, Wdr26, Wls, Xbp1, Xpo1, Xpot, Yars1, Ywhag, Ywhah, Reg1, Zc3hav1, Zfp516, Zg16, Znfx1, Zranb1, Zswim4

Down-regulated or lower (499):
Pik3r1 Prlr Nedd9 Errfi1 Isl1 Snd1 Sst Zdbf2 Lman2 C2cd4a Aco2 Pja1 Slc2a2 Ptprn Rimbp2 Nrp1 Sdf2l1 Ufl1 Gpsm1 Rnf181 Pacc1 Dnajb1 Sde2 Ndel1 Spock2
Mthfd1 Hspa13 Dynll2 H3f3b Dedd2 mt-Nd4l 4833439L19Rik Arhgap24 Kcnk16 Kctd12 Resp18 Calu Desi1 Dnajb4 Dync1h1 Arc Manf Piga Tmed10 Frzb Neurod1 Ubb Rnf141 Tmed9 Cox7a2l
Hadh Sorbs2 Dbpht2 Eif4g1 Slc7a2 Scly Dyrk2 Junb Atf3 Klf6 Pcsk2 Odc1 Atp1a1 Tuba1a Vipr1 Rbm15b Hopx Skil mt-Nd6 Ubxn4 Nr4a1 Gmppb Nr4a2 Mafa H1f0
Tsc22d1 Ostc Il6ra Pappa2 Yipf2 Sik1 Pnrc1 Glp1r Pcx Bsg Trpm5 Mrfap1 Gpd2 Gnas mt-Co2 Pam Gfpt1 Noct Fam222a Hmgcr Scg2 Nfkbiz Cope Tent5c Nkx6-1
Gem Zdhhc2 Adgrl1 Rab37 Dusp1 Pim3 Mnt Ndrg3 Mgat3 Hspa1b Fam151a Plvap Syt7 Bag3 Ica1 Chst11 mt-Nd4 Hid1 Mlxipl Ppm1l Nsd1 Flt1 Lrrc10b Ssr1 Ddx3x
Tubb3 Jun Ubc Aplp1 Amigo3 Slc25a25 Slc4a7 Rab27a Zcchc18 Trp53inp1 Pnma8a Pebp1 Arrdc3 Copa Sfpq Nap1l5 Adh1 Btg1 Hmgcs1 Irs2 Actb Slc43a2 Celf3 Txnip Sgpp2
Herpud1 mt-Nd2 Cry2 Vstm2l Ucn3 Hmgb2 Tspan5 Zfp36 Jpt2 Emilin1 Spcs3 Hapln4 Arl5b Shc1 Bex3 Per2 Serp1 Disp2 Pycr2 Hbp1 Ptprn2 Ehmt2 Zbtb10 Kcnh2 mt-Nd5
mt-Nd3 Oser1 Camk2b Dad1 Igfbp7 Pyy Tns3 Itm2c Ttll7 Sptbn4 Lgals3bp Vegfa Chga Ypel2 Arid5a Golga4 mt-Co1 Chd3 Jade3 Hspa8 Rhob Gabarap Srf Fkbp4 Fos
Sinhcaf Maged1 Ubr4 Guk1 Mdh1 Slc38a6 H2bc4 Atp2a3 mt-Nd1 Glul Mid1ip1 Col6a6 Pcsk1n Stk35 Clk1 Itm2b Tfrc Ttc28 Enc1 Dnaja1 Rpn2 Rlf Ganab Ins1 Scp2
Ssr3 Dcaf7 Ccnd1 Vamp2 Abcg1 Ids Cdhr1 Nfil3 Abcc8 Itpkb Iapp Prkar1a Gtf2b Cltrn Jakmip1 Epb41l3 Tmx4 Srsf7 Hap1 Maff Ero1b Uck2 Atp5f1b Lman1 Nkx2-2
Ssr2 Adra2a Jund Chd7 Tmem215 Kdr Map3k15 CYHR1 Numa1 Bace2 Atxn10 Ythdc1 Tvp23b Laptm4a Foxo3 Ptprf Cdk5rap3 Nbas Maob Trim44 Sez6l Ncor2 Sec31a H1f2 Pkm
Ripk4 Spty2d1 Sesn3 Acly Spcs2 Fosb Rab2a Pnma8b Srpra Btg2 Tmed2 Hspa1a Fam20c Relt Mtch1 Slc7a8 Tnr Spint2 Slc25a5 Setd3 Dhdds Ubald2 Gpx3 Dcun1d3 Wnt4
Rph3al Tceal3 Scg5 Cpe Irf1 Sec22b Meis2 App Rpn1 Nfkbia Pclo Dusp5 Trib1 Btbd8 Selenos Nell1 Ddost Tceal9 Prom1 Wdr6 Uggt1 Bambi Gmppa Unc80 Mxd1
Gcg Nisch Hspa5 Npas4 Trabd Ucp2 Srp54b Gnai2 Tle5 Rpl10-ps3 Ppat Surf4 Nav2 Gnao1 Ddit3 Podxl Dnajb9 Zfand2a Copg1 Aatk Gtf2i Slc6a6 Usp2 Edem2 Syt13
mt-Cytb Mtss2 Tm4sf4 Rlim Ociad2 Ntrk2 Srp72 Ampd2 Sipa1l3 Brd10 Tob1 Ptma Slc16a12 Tnfaip3 Igfbp3 Ier2 Prox1 Copb2 Rrbp1 Cbx4 Wnk1 Ddc Preb Dusp18 Txlna
Cplx2 Sdk2 Syt14 GM15662 Clptm1l Ppy Depp1 Sirpa Fosl2 Ttr Bex2 Arf4 Vcp Myo18a Srprb Dusp8 Tmed8 Gng4 Ift70b Calr Dusp10 Gng12 Nedd4 Mideas Smarca2
Tubb4b Scfd1 Abat Cyb5b C2cd4b Slc39a7 Dpp9 Hyou1 Mlec Baiap3 Gadd45g Tubb2a Tra2b Oxr1 Prps1 Rfx6 Cyb5r3 Ins2 Impdh1 Fkbp9 Emb P4hb Txndc5 Casr Pla2g2f
Rasd1 Clxn Nf2 Phactr1 Hsph1 Sez6l2 Zfp622 Siah2 Enho Ppp1r15a Ppp1r1a Txnrd1 Pdia3 Ffar1 Pcsk1 Ece1 Abca1 Coq10b Per1 Papss2 Irf2bpl Rnf130 Tiparp Lbh Fam174b
Slc38a10 Siral2 Cyfip2 Selenop Cdk16 Rel Camk2n1 Anapc5 Eif1a Egr1 Atf6b Atf4 Castor2 Cabp7 Tmed3 Smim14 Gosr2 Smarcc2 Sdf4 Abcd3 Ptp4a1 Rpl3 Lars2 Dcaf8 Chgb
Zc3h12c Gm29216 Timp3 Eif4a2 Pax6 Cst3 Rbbp7 Coro2b Herc2 Irf2bp2 Ccdc117 Klf4 Slc24a2 Scgn Golgb1 Sec23b Slc35e1 Ptpn11 Rab1a Dnajc3 Chac1 Sar1a Klf7 Apoe

Study: GSE67991
